Organism: Homo sapiens
Source: Enrichr library LINCS L1000 Chem Pert
Set type: genes differentially expressed after treatment with a drug or compound
Resource: https://clue.io/

Up-regulated or higher (51):
ABLIM1 ADAM11 ADAMTS7 ADAMTS8 ADCK2 ADRA2A AKR1B1 ALDH3A1 AMPD1 AMPD2 ARHGAP33 ASAP2 ATP2A3 BABAM2 BCL6 CA4 CALU CARMIL1 CCL21 CD44 CFAP298 CHD8 CHMP1A CISD1 CNNM3
COL10A1 DDR2 DECR2 DHX38 DOCK1 DPYSL3 DPYSL4 FAM234B FDFT1 GNG5 GPRASP3 HBB HDAC6 IGFBP1 IGFBP2 KCNK1 KIF5C LRPAP1 NUSAP1 PDIA6 PPP1CA PPP1R12B SLC35A3 SULT1E1 UTP14A
ZNF862

Down-regulated or lower (33):
IGHM, DOCK6, ANAPC5, INPP1, ZNF586, G6PC2, STX1A, APP, KXD1, CENPC, LPGAT1, CYP2E1, FRZB, RFC2, EML3, C3, ID4, SLC19A4P, HSPH1, CD3E, TERF2IP, HFE, MELK, PLEKHH3, KATNA1,
RFX5, COMMD8, DNAH3, FZD9, DICER1, PDE4DIP, LINC00652, CORO1A

Set: CPC018 HEPG2 6H-strophanthidin-10.0
